Lipopolysaccharide 11970143 human GSE3140 sample 3595
Homo sapiens, Enrichr library Drug Perturbations from GEO

Study: GSE3140
Set type: genes differentially expressed after treatment with a drug or compound
Resource: http://www.ncbi.nlm.nih.gov/geo/

Up-regulated or higher (330):
ABCA1, ACOT9, ACSL1, ACSL4, ACSL5, ADA, ADAMDEC1, ADAR, ADGRE1, ADM, AK4, ALPL, APOBEC3G, APOL1, AQP9, AREG, ARFGAP3, ATF3, ATG7, ATP2B1, B4GALT5, BASP1, BATF, BAZ1A, BCL2A1,
BCL3, BHLHE40, BID, BST2, BTG3, C3AR1, CA6, CASP4, CASP5, CASP7, CCL2, CCL20, CCL23, CCL3, CCL4, CCL5, CCL7, CCL8, CCNL1, CCRL2, CD38, CD48, CD69, CD80, CD82,
CD83, CDC42EP3, CDKN1A, CEACAM1, CES1, CFB, CFLAR, CHI3L1, CHST7, CISH, CLEC4E, CLIC4, COX17, CPM, CREM, CRIM1, CRYZ, CSF3, CST7, CSTB, CTPS1, CXCL1, CXCL2, CXCL3, CXCL8,
CYB5R2, DDX21, DDX3Y, DUSP2, DUSP5, EBI3, ECE1, EGR3, EHD1, EIF1AY, EIF2AK2, ENPP2, ERAP2, EREG, ETS2, ETV5, F3, FAS, FEZ1, FFAR2, FKBP11, FOSL2, FPR1, FPR2, G0S2,
GADD45B, GAS7, GBP1, GBP2, GCH1, GK, GPR137B, GPR171, GSDME, GZMA, GZMB, GZMK, HAMP, HAS1, HCAR3, HCK, HERC5, HES1, HHLA2, HIVEP1, HIVEP2, ICAM1, IDO1, IER3, IFI16,
IFI44, IFI44L, IFI6, IFIH1, IFIT1, IFIT3, IFIT5, IFITM1, IFITM3, IFNGR2, IGF2, IGSF6, IL10, IL12B, IL15, IL15RA, IL18RAP, IL1B, IL1R1, IL1RN, IL2RA, IL2RB, IL36G, IL6, INHBA,
INSIG1, IRAK3, IRF1, IRF7, IRF9, ISG15, ISG20, ITGA6, ITGB8, IVNS1ABP, JAG1, JUNB, KCNJ2, KCNN4, KDM5D, KLF4, KLRD1, KMO, KYNU, LAIR2, LAMP3, LAP3, LCN2, LCP2, LGALS3BP,
LILRA3, LILRB2, LIMK2, LMNB1, LSS, LY6E, LYN, MAFF, MAP3K4, MAP3K8, MARCKS, MLH1, MMP19, MMP8, MSC, MT1H, MT1X, MT2A, MTF1, MX1, MX2, MXD1, NAB1, NAMPT, NBN,
NFE2L3, NFKB1, NFKB2, NFKBIA, NIBAN1, NINJ1, NME1, NMI, NOLC1, NSMAF, OAS1, OAS2, OAS3, OASL, ORM1, P2RX4, PAICS, PALM2AKAP2, PAM, PARP11, PDE4B, PDE4DIP, PDSS1, PDXK, PELI1,
PFKFB3, PHB1, PHF11, PHLDA2, PI3, PILRB, PIM2, PLA2G7, PLAGL2, PLAU, PLAUR, PLEK, PLSCR1, PMAIP1, PNO1, PON2, PPA1, PPIF, PPP1R15A, PPP1R17, PRDX4, PRF1, PSMB8, PSTPIP2, PTAFR,
PTGER4, PTGES, PTGS2, PTX3, RAB9A, RBCK1, RELB, REPIN1, RETN, RFX5, RHOQ, RIGI, RIPK1, RPS4Y1, RTP4, SCARF1, SERPINB2, SERPINB9, SIGLEC5, SLAMF1, SLAMF7, SLC11A2, SLC1A3, SLC25A13, SLC2A6,
SLC39A8, SLC7A11, SLC7A7, SLCO4A1, SLPI, SMS, SNN, SOCS1, SOD2, SP100, SP110, SPAG9, SPECC1L, SPHK1, SRPRB, STAT1, STAT4, STX11, TAPBP, TFPI2, TNF, TNFAIP2, TNFAIP3, TNFAIP6, TNFRSF1B,
TNFRSF21, TNFRSF25, TNFRSF9, TNFSF10, TNFSF14, TNIP1, TOM1, TRAF1, TRAFD1, TREX1, TRIM6-TRIM34, TRIP10, TSPYL2, UBE2D1, UBE2L6, UGCG, UPB1, UPP1, USP18, USP9Y, VAV1, VILL, VNN2, VNN3P, WARS1,
WDR3, WNT5A, XAF1, XBP1, ZNF267

Down-regulated or lower (270):
ABCB6 ACP5 ACTA1 ADAP2 ADCY7 AGO1 AGPAT1 AHCY AKAP7 ALAD ALDH2 ALOX12 AMFR AMMECR1 ANXA1 APLP2 AQP1 ARFGEF1 ARID4A ART4 ATP6V1A ATRN C4A C5AR1 C8orf44
CAMK1 CASP8AP2 CCR1 CCR2 CD101 CD14 CD163 CD36 CD52 CD68 CD84 CD86 CD9 CDC20 CDC27 CDK2AP1 CDK5R1 CDKN1C CITED2 CKLF CKS2 CLC CLEC5A CLN8 COTL1
CPOX CRIP1 CRKL CSF1R CST3 CTNNB1 CTNND1 CUL4B CX3CR1 CXCR2 CYP1A1 CYP1B1 CYP20A1 DNASE1L1 DOK2 DPYSL2 DUSP6 E2F2 EGR1 EIF4E2 EMP3 ENC1 ENG ENTPD1 EPB41L3
ETS1 EVI2A F11R F13A1 FBXL4 FCN1 FGFR1 FGL2 FHL1 FOLR3 FOS FPGT FPR3 FRY FUCA1 GADD45A GALNT6 GDE1 GFI1B GLB1 GLG1 GLIPR1 GMCL1 GNG11 GOLGB1
GP1BA GPNMB GYPA GYPE H2AC6 HBE1 HBQ1 HBZ HEXB HEXIM1 HLA-DMA HLA-DPB1 HMBS HMGA1 HMOX1 HNMT HOMER3 HPSE HS2ST1 HS3ST1 HSD17B11 HSPA1B HSPB1 ICAM4 IDH1
IFI30 IFNAR2 IL13RA1 IL1RAP ITGA2B ITGA4 ITGAV ITPK1 KCNJ15 KDM6A KIT KLF1 KLF3 LAPTM4B LGALS1 LGMN LILRA2 LMNA LMO2 LPAR6 LTA4H LYL1 MARCKSL1 MARCO MED21
MEF2C MFHAS1 MGST3 MITF MKLN1 MRC2 MS4A6A MTMR11 MYB MYCN MYL9 MYOF NCBP1 NEK2 NEK4 NET1 NFE2 NINJ2 NPAT NQO2 NRGN NRIP1 NUDT4 NUSAP1 OLR1
OSBP2 P4HA1 PAK1 PAPSS1 PDGFC PDP1 PECAM1 PEX2 PF4 PF4V1 PIGC PKIA PLIN3 PLP2 PNPLA6 POU2AF1 PPM1D PTBP3 PTCH1 PTGS1 RABEPK RAP1GDS1 RASA4 RCBTB2 REV3L
RGS19 RHCE RHD RHOC RNASE6 RNF103 RNF130 RREB1 RRM2 RTN1 RUNDC3A S100A10 S100A4 SC5D SERPINI1 SLC16A3 SLC16A6 SLC2A1 SLC43A1 SLC6A9 SLC9A6 SLCO3A1 SMURF2 SPARC SPIN1
SPTA1 SRPK2 SSBP2 SSR3 ST8SIA4 STAM STK24 SUCO TAF5 TAL1 TAX1BP3 TBPL1 TENM1 TGFBI TIMP2 TLR1 TM6SF1 TNFSF13 TOB1 TOPORS TRAF5 TRAM2 TRIM8 TRPS1 TUBA1A
TUBB1 TWF2 UBE2G1 ULK1 UQCRB UQCRC1 UROD UROS USP4 UTRN VCAN VCL VDR VRK2 VSIG4 XIST YWHAH ZDHHC13 ZNF148 ZNF217
